Set: Determination Lsd1 Brown Global GSE81555 1
Species: Mus musculus
Database: Enrichr library RNAseq Automatic GEO Signatures Mouse
Study: GSE81555
Set type: genes differentially expressed between conditions of a GEO RNA-seq study

Up-regulated or higher (250):
Isg20, Itgb3, Sox12, Hdgfl3, Mapk13, Ccdc8, Unc93b1, Syt9, Atp1a1, Tex15, Gm7233, FUT10, Atp1b1, Eva1b, Bdh1, Slc47a1, Vat1l, Hsf3, Pld2, Stard9, Ldaf1, Acot12, Map1b, Evc2, Fancd2,
Fstl3, Gabbr1, Tm6sf1, Arhgef4, Gls, St3gal2, Hk1, Zdhhc2, Apbb1, Fam234b, Nat14, Akr1b10, Cibar1, Map2, Sema4g, Bcan, LHFP, Csdc2, Pik3ip1, P4htm, Tbc1d9, Efemp1, Cideb, Entrep3, Itm2a,
Cacng7, Tmem221, Fads6, Klhl29, Dnm1, Gas6, Zfp599, Cldn7, Vsig10, Dnajc12, Hmgn3, Pfn2, Taf9b, Tubg2, Ppp1r3g, Osbpl6, Cfap54, Tesc, Enpp5, Abcg4, Glis2, Rab37, Mal, Trim66, Prps2,
Lix1l, Selenom, Sec24d, Agtrap, Zfp9, Dynlt1f, St6galnac5, Nipal3, Wnt11, Spr-ps1, Slc22a12, Nsmf, Phyhip, Sp7, Pam, Tgfa, Nova1, Elmod2, Rragb, Evc, Prxl2b, Grb10, Dhx58, Catsperg1, Plxnb2,
Sgpp1, Stbd1, Tmem35a, Peg3, Slc22a21, Mpp3, Tbcel, Cx3cl1, Cd63, Tmem63a, Fbxo27, Abcg1, Tspyl4, Ttc21b, Fads1, Slc12a4, Pdlim1, Serpine2, Armcx3, Clic1, Scrn1, Crip2, Tmem132a, Zfp248, Atp6v0e2,
Praf2, Tmem107, Fndc10, Trpc1, Stac2, Prob1, Got1, Gdf15, Pck2, Aldoc, C1s1, Dnph1, Nqo1, Nrxn2, Serpinb6a, Abcc8, Zfp251, Ca12, Cstpp1, Paqr6, Dnajb5, H1f11-ps, Pcbd1, P3h4, Col12a1,
Gng2, Nipsnap1, Pxdc1, Rab20, Cc2d2a, Trim35, Txndc16, L3mbtl3, Epdr1, Ndrg4, Phgdh, Gprasp2, Ppm1j, Fbxo2, Esam, Fzd2, Srd5a3, Asrgl1, Gdpd1, Zc2hc1c, Got2, Prss12, Gspt2, Cend1, Tcf24,
Celf5, Ckb, Ak4, Rtl8c, Fbxo10, Notum, Dennd2d, Camk2n1, Myo1e, Slc41a1, Scn1b, Aldh18a1, Eif5a2, Zfr2, Gpr137b, Sdc1, Trpm4, Aph1b, Clstn1, Cdc50b, Adamtsl5, Ezr, Dtx3, Mreg, Pgm5,
Nceh1, Sdc2, Slc6a8, Cox6b2, Wtip, Lynx1, Zfp275, Ptprs, Tlcd5, Mapre2, Sall2, Elavl3, Tceal9, Acvr1b, Gpsm1, Osbpl3, Ankrd34a, Npr1, Vamp5, Numbl, Itga2b, Them6, Pbxip1, St8sia6, Armcx6,
Ucp2, Prelid3a, Sec14l2, Rgs11, Lbh, Gsap, Abat, Irs4, Stxbp1, Gpr162, Abi2, Kirrel1, Abhd8, Atp1b2, Cbx6, Mal2, Rnf157, Rgs9bp, 2510009E07Rik, Arhgef6, Prr5l, Rab11fip4, Col4a5, Dipk1b, Dmc1

Down-regulated or lower (250):
Cat, Mrps21, Timm50, Rex1bd, Mtch2, Mrpl38, Gm8506, Mif4gd, Lrrc24, BC030336, Mcts2, Igsf21, Rmdn3, Cacybp, Cyb5b, Ufc1, Bkgd, Immt, Rtn4ip1, Iars2, Zfp974, Dnajc11, Uck1, Dgat1, Tmem186,
Gcsh, Cox17, H1f2, Lias, Tmem14c, Bpnt1, Mrap, Pcca, Atp5mj, Gpat4, Pyurf, Marchf5, Mix23, Adhfe1, Nr2f6, Naa38, Mia2, Xpnpep3, Idh3g, Rtca, Mrpl35, Afg1l, Uba3, Polrmt, Acad11,
Mrpl27, Agpat3, Phb2, Mrps18b, Nit2, Lamtor1, Lrpprc, Hadha, Ptcd3, Paqr9, Acox1, Tmem135, Atp5mk, Hsd17b4, Ptdss2, Cd1d1, Grpel1, Ndufs6, Tmem120a, Ciao2a, Hibch, Uqcrb, Eif5a, Rab1b, Gars1,
Brap, Atpaf2, Eif3l, Ostf1, Iba57, Cox8b, Mgll, Opa1, Gstz1, Bscl2, Mrpl12, Cimap1c, Ankrd13c, Lactb, Mcrip2, Ebf3, Eci2, Cib1, Plin5, Timm13, Cdk5, Tfg, Gsk3a, Elac2, Acadm,
Tmem177, Krt79, Septin9, Acsl1, Timm9, Gpd1, Ddt, Pak1ip1, Eral1, Slc25a17, Mrpl51, Acss3, Cops3, Ssu72, Ncbp2as2, Gde1, Iscu, Txlng, Mrps27, Mrpl34, Cbr4, Coasy, Fmo1, Sigmar1, Mrpl50,
Gfm2, 2010003K11Rik, Timm8b, Slirp, Eif4ebp1, Uba52, Mmut, Eif4e3, Aars2, Gtf2h5, Ndufb6, Tmem70, Ap1s1, Clstn3, Mtor, Bckdha, Acot11, Cab39l, Poldip2, Zbtb7b, Ap1b1, Prelid3b, Mrpl20, Alkbh3, Mycbp,
Letmd1, Pdhx, Dhdh, 4921536K21Rik, Mrps7, Uqcr10, Nadk, Thrsp, Pcyt2, Npepl1, Ykt6, Mrpl44, Dnajc28, Mpc2, Rpe, Zdhhc7, Slc25a39, Letm1, Mcts1, Gak, Mrps14, Tomm7, Mmaa, Coq7, Mrps23,
Poln, Csad, Ppp1r37, Emc6, Dnajc15, Tomm22, Ndufab1, Lypla1, Higd1a, Vps25, Aco1, Dhx32, Denr, Ruvbl2, Chchd4, Mrpl58, Miga2, Rgs7, Sdhd, Tomm70a, Cpt2, Tesk1, Sepsecs, Tank, Ndufb5,
Mpdu1, Slc25a20, Dld, Ptges2, Dnaja3, Mcur1, Tmem147, Commd9, Agpat2, Timm22, Kcnb1, Mrps2, Ucp1, Memo1, Serp1, Mccc1, Mrpl53, Ube2f, Mrpl10, Chac2, Glrx5, Btf3l4, Dmac1, Adig, Atp6v0a2,
Tomm40, Timm44, Tmed5, Pex19, Mrpl2, Pex14, Prrg2, Pnpla3, Tfb2m, Usp8, Mto1, Mrpl36, Fmc1, H1f0, Ubqln1, Pex13, Tomm5, Coa3, Grcc10, Kdm1a, Elof1, Mcat, Polr1d, Chdh, Pigq
